Silenced gene: KRCC1
Species: Homo sapiens
Database: CM4AI KOLF21J CRISPRi Gene Perturbation Atlas, Harmonizome

Up-regulated genes (275):
SLITRK1, GALM, DPH6, FIBIN, UTP14A, PFKFB1, MT1A, CASQ1, CRB1, CCDC68, NTM, CCDC13, MAPK11, C5AR2, H1-1, ACSM4, SOST, TREML4, KLRG2, TROAP, SAG, RHOG, EPHB1, GRID2, TKTL1,
GRAP2, GREP1, F2, KLB, NINJ2, SPATA46, IKZF1, BTN1A1, BAP1, P3H2, STOML3, LCN9, MYOCOS, ZNF500, UGT1A8, GOLGA8K, NXPH3, ICE1, IMPG1, CNTN5, DRD2, CCDC198, HLA-G, IER3, PARP12,
F2R, ZDHHC11B, C6orf52, MTERF1, COL17A1, CSAG3, NOBOX, DAZAP2, FAT1, TBC1D26, LTF, TAS2R1, GPSM2, RSPO1, ATP6AP2, CTF1, CRH, BBC3, SHOX, PAN3, LRRD1, PANK4, SIX3, CIST1, MYOM3,
CCL5, LEP, ZCCHC12, FAM131C, TMPRSS15, NXNL1, KLHL1, TACSTD2, CCDC70, KCND1, UGCG, TNFSF13, USP26, FGF17, PRTN3, TCAF2, TAS2R19, KCNK4, GCM1, FAM180B, MEIOSIN, MSX1, FUOM, KIAA0319L, LMTK2,
S100A2, TEX12, PRAM1, HSD17B14, SLC6A13, WBP1, PTPMT1, SKOR2, NRG4, CTAGE9, LOC124902436, SYT5, DENND5A, VTI1A, ZNF662, TTC22, PF4V1, HHATL, FAM174B, CBLN2, IFNAR2, NLRP6, FAM209A, GSDMA, KLHL31,
GJC2, MAGED4, FOXA2, METTL25B, SDR39U1, RAB33A, WDR83OS, ALDH3A1, CLEC18C, CA5A, B4GALNT3, ZPLD1, LMO7, SMIM23, AGR2, ARSA, TAS2R46, ARSF, CPHXL, BTC, EMCN, AKAIN1, LGALS14, SEMA6A, GOLGA8A,
PATE4, F5, ZMYM6, PRSS33, SPARC, H3-7, CASKIN1, METTL4, PLAAT2, BAIAP3, NIBAN2, PTH2, VRK1, PADI6, SSX3, ACTR3C, NYX, NDP, CKAP5, KCNJ8, CATIP, DCP1B, CHCT1, ALOXE3, PCDHAC2,
RAPSN, S100PBP, LIM2, GAS2L2, ASPA, UNC119B, CFAP65, CNBD1, TGM6, TMEM204, RUFY4, RHOH, GOLGA6B, RGPD3, RSPH14, TM4SF1, HEY2, GSKIP, HLX, TSPAN1, NOXO1, CHRND, TM4SF20, ZNF286A, DYNLT4,
CCR9, DNAJB1, HNRNPUL2, RPA4, RAPGEF6, GYS2, MAB21L2, MAGEA2B, TTC9B, GULP1, CA7, ABCC11, TPR, SPATA31H1, DYNC1LI1, ABCD2, CLDN34, SFR1, MFAP4, SPATA25, H3-5, IZUMO4, OSR2, KCNJ13, AQP1,
NOTCH2, PLN, OTOA, MFAP5, STX4, ANO8, HK1, COLEC10, RIBC1, COG7, LRTM3, TIPE1, CNGB1, RCCD1, INHBE, CFI, GK3, CD27, FANCD2OS, MED13, IZUMO1, MMP20, CSF1R, TRIM10, LOC124906010,
TMEM209, EVPLL, CYP3A43, GCNT3, GPRC5D, UST, H3C3, C10orf105, JAML, OR56B1, TDRD6, RP1, OR52P1, PPDPFL, RD3, ATP13A5, VRK2, CPO, SLITRK3, WLS, GNAT3, REEP6, NXPE1, PNLDC1, PCDHGA3
